Set: 5194442-6594
Species: Homo sapiens
Database: Harmonizome dataset CMAP Signatures of Differentially Expressed Genes for Small Molecules
Set type: small molecule perturbation
Association: gene-small molecule associations by differential expression of gene following small molecule perturbation
Measurement: gene expression by microarray

Increased expression (97):
- ABCC3 (ATP binding cassette subfamily C member 3)
- ABHD18 (abhydrolase domain containing 18)
- ADGRG2 (adhesion G protein-coupled receptor G2)
- AKR1B10 (aldo-keto reductase family 1 member B10)
- AKR1C1 (aldo-keto reductase family 1 member C1)
- AKR1C2 (aldo-keto reductase family 1 member C2)
- ANGPTL4 (angiopoietin like 4)
- AP1S1 (adaptor related protein complex 1 subunit sigma 1)
- AP3S2 (adaptor related protein complex 3 subunit sigma 2)
- ARHGAP35 (Rho GTPase activating protein 35)
- BTN3A2 (butyrophilin subfamily 3 member A2)
- BTN3A3 (butyrophilin subfamily 3 member A3)
- CACFD1 (calcium channel flower domain containing 1)
- CD22 (CD22 molecule)
- CD47 (CD47 molecule)
- CD58 (CD58 molecule)
- CDKN1C (cyclin dependent kinase inhibitor 1C)
- CFLAR (CASP8 and FADD like apoptosis regulator)
- CREBZF (CREB/ATF bZIP transcription factor)
- CRY2 (cryptochrome circadian regulator 2)
- CYP1A2 (cytochrome P450 family 1 subfamily A member 2)
- DAGLA (diacylglycerol lipase alpha)
- DBP (D-box binding PAR bZIP transcription factor)
- DNAJC4 (DnaJ heat shock protein family (Hsp40) member C4)
- DTX2P1-UPK3BP1-PMS2P11 (DTX2P1-UPK3BP1-PMS2P11 readthrough, transcribed pseudogene)
- DUSP10 (dual specificity phosphatase 10)
- EFNB1 (ephrin B1)
- ELAVL2 (ELAV like RNA binding protein 2)
- EPB41L1 (erythrocyte membrane protein band 4.1 like 1)
- EPHB2 (EPH receptor B2)
- EPS8L1 (EPS8 signaling adaptor L1)
- ERN2 (endoplasmic reticulum to nucleus signaling 2)
- FABP4 (fatty acid binding protein 4)
- FUZ (fuzzy planar cell polarity protein)
- GGA2 (golgi associated, gamma adaptin ear containing, ARF binding protein 2)
- GMEB1 (glucocorticoid modulatory element binding protein 1)
- GNA13 (G protein subunit alpha 13)
- GSTA1 (glutathione S-transferase alpha 1)
- HMGCS1 (3-hydroxy-3-methylglutaryl-CoA synthase 1)
- HMOX1 (heme oxygenase 1)
- HNF1B (HNF1 homeobox B)
- HSPA6 (heat shock protein family A (Hsp70) member 6)
- ICOSLG (inducible T cell costimulator ligand)
- ITFG2 (integrin alpha FG-GAP repeat containing 2)
- ITGB1 (integrin subunit beta 1)
- KIAA0930 (KIAA0930)
- LIMK2 (LIM domain kinase 2)
- LSM4 (LSM4 homolog, U6 small nuclear RNA and mRNA degradation associated)
- MAP2K5 (mitogen-activated protein kinase kinase 5)
- MAPK14 (mitogen-activated protein kinase 14)
- MICAL3 (microtubule associated monooxygenase, calponin and LIM domain containing 3)
- MLLT10 (MLLT10 histone lysine methyltransferase DOT1L cofactor)
- MTM1 (myotubularin 1)
- NMT1 (N-myristoyltransferase 1)
- OSGIN1 (oxidative stress induced growth inhibitor 1)
- P3H2 (prolyl 3-hydroxylase 2)
- PCYT1A (phosphate cytidylyltransferase 1A, choline)
- PDPN (podoplanin)
- PITX1 (paired like homeodomain 1)
- PLEKHO1 (pleckstrin homology domain containing O1)
- POLD4 (DNA polymerase delta 4, accessory subunit)
- POLR3C (RNA polymerase III subunit C)
- PPP3R1 (protein phosphatase 3 regulatory subunit B, alpha)
- PROSER1 (proline and serine rich 1)
- PRUNE1 (prune exopolyphosphatase 1)
- PVT1 (Pvt1 oncogene)
- RABEP1 (rabaptin, RAB GTPase binding effector protein 1)
- RNF126P1 (ring finger protein 126 pseudogene 1)
- RUSF1 (RUS family member 1)
- SCAMP5 (secretory carrier membrane protein 5)
- SENP3 (SUMO specific peptidase 3)
- SLC7A11 (solute carrier family 7 member 11)
- SLC9D1 (solute carrier family 9 member D1)
- SPTLC2 (serine palmitoyltransferase long chain base subunit 2)
- SYNGR3 (synaptogyrin 3)
- TEDC2 (tubulin epsilon and delta complex 2)
- TEX15 (testis expressed 15, meiosis and synapsis associated)
- TM7SF2 (transmembrane 7 superfamily member 2)
- TMCC1 (transmembrane and coiled-coil domain family 1)
- TMEM242 (transmembrane protein 242)
- TMT1A (thiol methyltransferase 1A)
- TNFSF9 (TNF superfamily member 9)
- TOR1AIP1 (torsin 1A interacting protein 1)
- TPD52L1 (TPD52 like 1)
- TRAPPC14 (trafficking protein particle complex subunit 14)
- TRIM16 (tripartite motif containing 16)
- TTC17 (tetratricopeptide repeat domain 17)
- TTLL7 (tubulin tyrosine ligase like 7)
- UGT2B15 (UDP glucuronosyltransferase family 2 member B15)
- UNC5B (unc-5 netrin receptor B)
- USB1 (U6 snRNA biogenesis phosphodiesterase 1)
- VEGFA (vascular endothelial growth factor A)
- VPS33A (VPS33A core subunit of CORVET and HOPS complexes)
- ZNF324 (zinc finger protein 324)
- ZNF671 (zinc finger protein 671)
- ZNF821 (zinc finger protein 821)
- ZNF93 (zinc finger protein 93)

Decreased expression (99):
- AFAP1 (actin filament associated protein 1)
- AGRP (agouti related neuropeptide)
- ATP6V1G2 (ATPase H+ transporting V1 subunit G2)
- BAG4 (BAG cochaperone 4)
- BCAS3 (BCAS3 microtubule associated cell migration factor)
- BCL11B (BCL11 transcription factor B)
- BEX4 (brain expressed X-linked 4)
- BMP4 (bone morphogenetic protein 4)
- BRIP1 (BRCA1 interacting DNA helicase 1)
- BTC (betacellulin)
- C8orf44 (chromosome 8 putative open reading frame 44)
- CASZ1 (castor zinc finger 1)
- CEL (carboxyl ester lipase)
- CENPQ (centromere protein Q)
- CHST5 (carbohydrate sulfotransferase 5)
- CINP (cyclin dependent kinase 2 interacting protein)
- CNNM4 (cyclin and CBS domain divalent metal cation transport mediator 4)
- CPB2 (carboxypeptidase B2)
- CSGALNACT1 (chondroitin sulfate N-acetylgalactosaminyltransferase 1)
- DHX35 (DEAH-box helicase 35)
- DNMT3A (DNA methyltransferase 3 alpha)
- DYNC1I1 (dynein cytoplasmic 1 intermediate chain 1)
- ELP3 (elongator acetyltransferase complex subunit 3)
- ERC2-IT1 (ERC2 intronic transcript 1)
- ERMAP (erythroblast membrane associated protein (Scianna blood group))
- ERMP1 (endoplasmic reticulum metallopeptidase 1)
- FAM131B (family with sequence similarity 131 member B)
- FAM53B (family with sequence similarity 53 member B)
- FAM86C1P (family with sequence similarity 86 member C1, pseudogene)
- FBXL7 (F-box and leucine rich repeat protein 7)
- FKBP10 (FKBP prolyl isomerase 10)
- FLT4 (fms related receptor tyrosine kinase 4)
- FZD8 (frizzled class receptor 8)
- GAL3ST4 (galactose-3-O-sulfotransferase 4)
- GIPR (gastric inhibitory polypeptide receptor)
- GRAMD1C (GRAM domain containing 1C)
- GREB1L (GREB1 like retinoic acid receptor coactivator)
- GSN-AS1 (GSN antisense RNA 1)
- GSTT2 (glutathione S-transferase theta 2 (gene/pseudogene))
- GTPBP2 (GTP binding protein 2)
- HOXA4 (homeobox A4)
- HSD17B2 (hydroxysteroid 17-beta dehydrogenase 2)
- IFI6 (interferon alpha inducible protein 6)
- IFIT2 (interferon induced protein with tetratricopeptide repeats 2)
- IGFLR1 (IGF like family receptor 1)
- KDM4D (lysine demethylase 4D)
- KLF3 (KLF transcription factor 3)
- LIMS2 (LIM zinc finger domain containing 2)
- LINC02249 (long independently transcribed non-coding RNA 2249)
- LRRC61 (leucine rich repeat containing 61)
- MAGEF1 (MAGE family member F1)
- MCOLN1 (mucolipin TRP cation channel 1)
- MEOX1 (mesenchyme homeobox 1)
- MFGE8 (milk fat globule EGF and factor V/VIII domain containing)
- MTERF1 (mitochondrial transcription termination factor 1)
- MXD3 (MAX dimerization protein 3)
- NDE1 (nudE neurodevelopment protein 1)
- NEK11 (NIMA related kinase 11)
- NLK (nemo like kinase)
- NME5 (NME/NM23 family member 5)
- NOL12 (nucleolar protein 12)
- NPIPB15 (nuclear pore complex interacting protein family member B15)
- OR7E47P (olfactory receptor family 7 subfamily E member 47 pseudogene)
- PARP16 (poly(ADP-ribose) polymerase family member 16)
- PDGFRL (platelet derived growth factor receptor like)
- PLD3 (phospholipase D family member 3)
- PLEKHA6 (pleckstrin homology domain containing A6)
- PRR15L (proline rich 15 like)
- PRSS16 (serine protease 16)
- PTX3 (pentraxin 3)
- RDH5 (retinol dehydrogenase 5)
- RGS2 (regulator of G protein signaling 2)
- RNF123 (ring finger protein 123)
- RNF2 (ring finger protein 2)
- RTL10 (retrotransposon Gag like 10)
- SCAMP3 (secretory carrier membrane protein 3)
- SEMA3A (semaphorin 3A)
- SERGEF (secretion regulating guanine nucleotide exchange factor)
- SLC25A23 (solute carrier family 25 member 23)
- SLC25A40 (solute carrier family 25 member 40)
- SLC41A3 (solute carrier family 41 member 3)
- SLITRK5 (SLIT and NTRK like family member 5)
- TANC2 (tetratricopeptide repeat, ankyrin repeat and coiled-coil containing 2)
- TBX19 (T-box transcription factor 19)
- TENM4 (teneurin transmembrane protein 4)
- TGFBI (transforming growth factor beta induced)
- TMEM209 (transmembrane protein 209)
- TNFRSF11A (TNF receptor superfamily member 11a)
- TNFSF12 (TNF superfamily member 12)
- TNRC6B (trinucleotide repeat containing adaptor 6B)
- TRIM25 (tripartite motif containing 25)
- TUT1 (terminal uridylyl transferase 1, U6 snRNA-specific)
- WDR25 (WD repeat domain 25)
- WNT10B (Wnt family member 10B)
- ZBTB38 (zinc finger and BTB domain containing 38)
- ZNF205 (zinc finger protein 205)
- ZNF215 (zinc finger protein 215)
- ZNF273 (zinc finger protein 273)
- ZNF446 (zinc finger protein 446)
